Sox11 (DataSet_11_137)
Mus musculus, KnockTF

Method: differential expression after knockdown or knockout of a transcription factor or cofactor; direction is not given

Most changed genes, in the source's order (500):
Ddx3y, Xist, S100a8, Il20ra, Omt2a, Pgk2, Abca14, Epcip, Eif2s3y, Slc22a19, AI507597, Ces2b, Tex24, Rec8, Sh2d1a, Gm19434, Mrap2, 2310030G06Rik, Abca16, Vmn1r45, Tmem232, Itih2, 4930556N09Rik, 1700009J07Rik, Ceacam14,
Dmrt2, 4930513O06Rik, Krtap4-25, Krtap17-1, Prss45, A530053G22Rik, Omd, Gp6, 2300002M23Rik, 5430401F13Rik, Hspb9, Ggt6, Rnf151, Vmn1r49, Fam221b, 1700030C10Rik, 1700006F04Rik, Zan, Pnliprp1, Cfhr1, Gzmg, AU022793, Tinag, E130018N17Rik, Mup4,
Tmprss11g, Il22ra2, 1700123O21Rik, Trim75, 1700016H13Rik, Klk1b3, Ccnb3, 1700003P14Rik, 4922502N22Rik, Bpifa1, Uty, Oit3, Ppp3r2, Ildr1, C730036E19Rik, Txk, Idi2, Spn-ps, Pabpc5, Slc25a31, F9, Kdm5d, Xcl1, Epx, Tnni1,
Clec4b1, 1600025M17Rik, B3gnt3, Abcc3, Col3a1, Lipi, Krtap13-20, 4930429F24Rik, Cyp2b19, Cyp2c39, G6pd2, Crisp1, Tas1r1, 1700052I22Rik, Krtap6-2, Nlrp4c, Svopl, Il5ra, Mybphl, Gm4871, Gpha2, Crygd, Gpr6, Slc26a10, Cck,
Ncmap, Krt2, 4930528D03Rik, Dph1, Lipk, AI606473, Igsf6, Serpina7, Aoc3, Krtap9-3, Krt86, Spmip5, Krtap13-21, Usp26, Ang2, Hyal4, 4930455H04Rik, Gpr15, Prl8a9, Mst1r, 4930503E24Rik, 1700018B08Rik, Kcnk16, Aqp5, 6720483E21Rik,
Epyc, 5530400C23Rik, C1ra, Olig3, Hba-a1, 3110039M20Rik, S1pr5, Cidec, Ccdc179, Fundc2b, Zfp750, Tasl2, Drc12, Gpr37l1, 1110028F11Rik, Gm14169, Ccr8, Hsd11b1, Hes3, Clec2e, Dcn, Dnajc22, Asz1, Prl7a2, 9130019P16Rik,
1700065D16Rik, C9, Vpreb3, Creb3l3, Klk1b11, Colec10, Col11a2, Myot, Serpinf2, 4933411K16Rik, Rfpl4, Rrad, 3110009F21Rik, Gm20556, Ms4a8a, Cct6b, Slc22a22, Gpr160, Speer3, Dlx1as, Serpina3c, Cyp3a16, 4933440J02Rik, Srpx2, 2410021H03Rik,
Gpat2, Lcn2, Maml2, 4931429P17Rik, 4930474H20Rik, Znrf4, Spag8, Ctrc, Adprhl1, Alox12b, Slc35g3, Tmem225, 9530026P05Rik, Pdha2, Ano9, Nlrp9b, Smpx, Krt76, Speer8-ps1, Neu2, Klk1b16, Hsfy2, Ghrhr, Gdf5, Tmem190,
1700012A03Rik, 4933404K08Rik, Lpcat2b, Henmt1, Ccdc146, Agrp, F3, Guca2b, Cdh16, Cdh26, Lum, Bmp8b, Ccin, Ces1e, Prss42, Calcoco2, Btnl2, Cyp2c37, 2310005A03Rik, Rxfp1, Asb14, Tnnt3, Milr1, Osr2, Asic5,
Vmn1r46, Or2t45, Lmod3, Actg2, Or52n4, Slc15a3, Cd300lf, Tnnc2, S100a3, Cyp19a1, LOC100043315, Zcchc13, Il1f10, Mybpc2, Gm19784, Tbrg3, Lat, Mpl, Tnmd, 4921511I17Rik, Otop1, 3110099E03Rik, Or8b12i, Cyp2c38, 1700120E14Rik,
C920009B18Rik, D730045A05Rik, Aldh1a2, Prl3a1, Ccr3, Ankrd7, Spaca7, Lax1, A630012P03Rik, Gm12130, Ces2a, Arsj, Bcl3, Phgr1, Scrg1, Serpina3g, Nphp3, 4933405D12Rik, Dmrta1, 4930519H02Rik, S100a14, Clec3b, Rnf39, Ros1, Slc7a9,
Dmkn, Cela2a, Cd3g, Treml4, Zfp474, Icam2, 4930453L07Rik, 4930555B11Rik, Agxt2, Sprr2f, Cyp2c50, Pou1f1, Fndc8, Tat, Gstt3, Fam228a, Fbxw14, Cst5, Sprr2d, Ctsll3, Ercc6, Nkx3-1, Ptpn22, Gzmn, Tmem63c,
Tmem151a, Slc12a3, Trim47, Best2, Tslp, Defb21, Tas2r108, Ppifos, 1110015O18Rik, Tyms-ps, Frmpd3, Svs4, Nlrp4b, Nkg7, Lamc2, Akr1c13, Ankrd1, 0610039K10Rik, Atp6v1b1, Dcdc2c, Trim31, Tmed11, En1, 4930488L21Rik, 4933424G05Rik,
Khdc1b, Cbln1os, BC024139, Ccl11, Lyl1, 4933411G06Rik, Aicda, Kif2b, 1700017G19Rik, Iqcf1, Mael, Adrb2, Prr9, Fbxw19, Ccr4, Foxb2, Gm15850, Gp9, Ceacam9, Ppp1r27, Sall4, Hrh4, Edn2, Clnk, Slc52a3,
Ccdc81, Tex16, Prl, Gm19277, AI661453, Paqr6, Ppp1r2-ps9, Slco1a6, Tnfrsf17, Vmn1r65, Vmn1r29, 1700018A04Rik, Muc4, Tsix, Cyp2a12, Serpina12, Entpd3, Serpinb7, Slfn8, Gkn3, Acer1, Slamf8, Krtap16-1, Serpinb1b, Gm6225,
Shpk, Abo, Vmn2r10, 1700008P02Rik, Nlrp4f, Smlr1, Fgf2, Muc2, Lcn12, 4933404G15Rik, A330033J07Rik, Cyp2b13, Dysf, Akr1c19, Fbxo15, A930016O22Rik, Kif15, Mtag2, Tmc5, Slc5a8, Nlrp14, Ankrd69, Ifi47, Gpx6, Ces2e,
4930518P08Rik, Tac2, Asb17, 1700122O11Rik, Kdelr3, Apcs, Cyp27b1, Plekhs1, 8030423J24Rik, Tnfsf8, 2010308F09Rik, Krt33b, Pitx2, Cr2, 4930455C13Rik, Procr, Spata25, Cd5l, 4930545H06Rik, Psmb11, Lif, Gja8, Apol7a, Timm8a2, Cckar,
H2-Q10, Mcpt-ps1, 4930584F24Rik, Tmem154, Vmn2r84, Wap, Mmp12, Cyp2g1, Or52z1, Sval2, Hormad2, Flt3, Clec10a, Gzmd, Asb11, Vmn1r15, Mpeg1, Odam, Silc1, Ghrl, Aldh8a1, Ftcd, Slc39a2, 4933432I03Rik, Iqcf4,
Slurp1, Ces1g, Krt17, Itgb7, Fut2, Ltb4r1, 4933436H12Rik, 1600014C23Rik, Ifi202b, BC051019, Gsdmcl-ps, Sult2a2, Zmynd10, Catsperg2, Mroh2b, Sprr2j-ps, Nkx3-2, Cfd, Tmprss4, Gbx1, Tpbpb, Rhox6, Gm13483, Hmx2, Fbxw13,
Ncf4, Vmn1r172, C1qtnf7, Tnxb, Timd2, 4930517E11Rik, Tchhl1, Spmip8, Slc39a5, Oas1e, Sult6b1, 4930509J09Rik, Gm12888, Edar, Defb15, Slc2a9, Sprr2h, 1700016P04Rik, Eppk1, Htr7, Prrx2, Hcrtr1, AY074887, Ccdc150, Syt12
